# BRD-K75430629_-666_HT29_6.0_h_10.0_um

Organism: Homo sapiens
Source: Harmonizome dataset LINCS L1000 CMAP Signatures of Differentially Expressed Genes for Small Molecules
Set type: small molecule perturbation
Association: gene-small molecule associations by differential expression of gene following small molecule perturbation
Measurement: gene expression by L1000 assay

Increased expression (22):
- SRSF6 (serine and arginine rich splicing factor 6)
- TMX4 (thioredoxin related transmembrane protein 4)
- MSX1 (msh homeobox 1)
- CRIP1 (cysteine rich protein 1)
- HMOX1 (heme oxygenase 1)
- F5 (coagulation factor V)
- IFI6 (interferon alpha inducible protein 6)
- ENPP2 (ectonucleotide pyrophosphatase/phosphodiesterase 2)
- PTX3 (pentraxin 3)
- ACOT9 (acyl-CoA thioesterase 9)
- SERPINA1 (serpin family A member 1)
- ALCAM (activated leukocyte cell adhesion molecule)
- 1060P11.3
- SORL1 (sortilin related receptor 1)
- CST3 (cystatin C)
- SLC19A2 (solute carrier family 19 member 2)
- SLC15A2 (solute carrier family 15 member 2)
- IFI27 (interferon alpha inducible protein 27)
- DST (dystonin)
- GPX7 (glutathione peroxidase 7)
- SLC27A2 (solute carrier family 27 member 2)
- AMFR (autocrine motility factor receptor)

Decreased expression (36):
ASS1 C3 CAVIN1 CHAC1 CLEC2B COL11A1 COL1A2 CRABP1 EFEMP1 EPAS1 HOPX LIMCH1 MMP2 NBL1 NCAM1 PEG10 PELI1 PLEKHM1 PPOX RTN2 S100A8 SELENBP1 SERPING1 SHB SNAI2
SNX7 SOX11 SPRY1 STC1 SULF1 TENT4A TFPI2 THBS2 TRPS1 XIST ZNF395
